Gene list: MGS7 Rat extraocular v leg PMID 12832294
Species: Rattus norvegicus
Database: Enrichr library SysMyo Muscle Gene Sets
Study: PMID:12832294
Set type: genes differentially expressed in disease samples or models against controls
Resource: http://sys-myo.rhcloud.com/

Down-regulated or lower (46):
Agtpbp1 Ca3 Cacng1 Ccng1 Cebpb Cited2 Csde1 Csrp3 Flnc Dhrs7c Eef2 Eef2k Fbp2 Ghr Gpd1 Gpd2 Gyg1 Jun Klc1 KPB1 Larp1b MAP3K12RXRG Mapk12 Mapk14 Mllt3
Mybpc2 Mybph Myh6 Myh7 Nexn Nr4a1 Pdk4 Pfkfb1 Pfkm Pgm1 Ppm1a Ppp1r1a Ppp3r1 Coa5 Slc37a4 Tfrc Tnni1 Tspan8 Ube2g1 Ucp3 Vdac1
